Organism: Mus musculus
Source: Enrichr library Aging Perturbations from GEO
Set type: genes differentially expressed between older and younger samples
Resource: http://www.ncbi.nlm.nih.gov/geo/

Up-regulated or higher (329):
Prox1os, Lcmt2, 2900072G11Rik, Cd74, Mettl27, Sult2a2, 2900012M01Rik, Hck, Fmo2, Gab3, Cldn5, Hook2, Ifi35, Mapk13, Smad6, Slc25a24, Prss23, Ppef2, Cpne2, Vwf, Dhrs11, 1110050P16Rik, Nhlrc3, Slc2a4, Grin2a,
Stra6, Kcne2, C77798, A630052C17Rik, Naglu, Igfbp2, Pisd-ps1, 3632454L22Rik, Pla1a, Zfp324, Fcgr3, Cyp4v3, Rhbdf1, Rtp4, Cd48, Gatm, H2-L, Slc44a2, 5033425G24Rik, Irx1, Sbspon, 1700102J08Rik, H2-T23, Sult1a1, A430108G06Rik,
Chi3l1, Ecrg4, A830010M09Rik, Mndal, Ifi44, H2-Eb1, Ugt1a10, Slc4a11, Slc22a4, Rhpn2, Igkv6-23, Cybrd1, Ddx41, Trim66, Dnah12, Ifi27l2a, Clec7a, LOC100503888, Stat6, Cyp4f14, Rln1, Cyp2a5, Gng2, Ifit3, H2-T24,
Bmp7, Bbs10, Sft2d3, Nppb, Igfbp6, Iigp1, Tac2, Ifih1, Asic4, 1700100M05Rik, Rspo1, Mettl18, Ccl3, Cxcl13, H2-Q7, Rhoj, Stac2, Clec3b, Slc66a3, Islr, Rnf31, Tyrobp, Folr1, Sox17, C4b,
Gm11772, H2-Aa, Spred3, Serpina1a, 1700008F19Rik, Rrad, Cma1, Ptgds, Spp1, Jchain, Neurod6, Pmch, Plekhh3, A630026N12Rik, Mpeg1, Usp18, Pcolce2, Cfhr3, Pcdhb8, Dhx35, Pla2g5, Cst7, Esco1, Oaf, Lgals1,
Rbp1, Gbp3, Calml4, Vip, Tor4a, Krtap5-2, Htr5a, Mia, Rph3a, Gm7854, Slc15a3, Spaca6, Anxa3, 4933438K21Rik, 3222401L13Rik, G530011O06Rik, Sostdc1, Degs2, Slitrk3, Gbp2b, Dlg4, A530053G22Rik, LOC552873, Obscn, Gm13629,
Gm7420, Cd163, Prl8a2, Nupr1, Efemp1, Lgals9, Fat2, Cyp4f15, Ctxn3, Sh3tc1, Dsp, Igsf6, Fxyd5, Plin4, Shd, Lgals3, AU015536, Apod, Lrrc36, Gstm2, S100a10, Spint1, Irgm2, Rnf125, B230209E15Rik,
Gm9925, Slc13a4, Pnpla7, Kcnh5, Pcolce, H2-Ab1, Sbsn, Crhbp, Satb2, Klc3, Ovca2, Parp12, Gm9958, Gm38457, Osmr, Sox18, Kl, Kdr, Ifitm3, Cck, Oasl2, Itgb2, Ccnb1ip1, Casq2, Cd52,
Mcub, Slc17a6, Cd14, Wnt9a, Gpr101, S100a6, Aldh1a2, Loricrin, Pmaip1, Aldoc, Ogn, Capg, Ccn3, Isg15, Zbtb16, Irf7, Zfp600, Cyp2c23, Pkp2, Stk32c, Ptpn3, Nqo1, Krtap6-3, Fyb1, Irgm1,
Col8a2, Samd9l, Cd83, Abca7, Medag, Ccl6, Lyz2, 4933407L21Rik, Sowahb, Stox1, Zfp867, Slc17a7, Pycr1, Mirlet7b, Sult2b1, Kcnj13, Sh3bp1, Parp3, Ticam1, 2810047C21Rik1, Irak3, Cldn23, Ppil6, Homer3, Gbp10,
AU041480, Nt5dc2, Mei1, Hspb6, Ctse, Dpm3, B2m, Gm19439, Hhipl1, Gvin1, Arl8a, Zfand4, Slc6a20a, Tgtp1, Reno1, Bank1, Mmp12, Cybb, Plin3, Lgals3bp, Nrn1, Pisd, Apoc2, Pdcd1, Dmp1,
Mgp, Serinc2, Cyp2d22, Wnk4, Sntg2, 4833418N02Rik, Prcd, Cep83os, Gfap, Ggta1, Ifit1, Tlr2, Ehd4, Aqp1, AU022538, Onecut2, Btbd19, 4432414F05Rik, Tbr1, Gm15706, Tshz3, Irag2, Hvcn1, Ttr, Tmem163,
GM10083, Lilrb4a, 2900052N01Rik, Myh7b, Macrod1, Wnt8b, Tspo, Xdh, Ly9, H2-Q6, Lyz1, Gm5891, 9530056K15Rik, Ly6a, Prodh, Igf2, Kazald1, Wfdc2, Frzb, Serpina3n, Zic2, Naalad2, Edn1, Ca14, Fgd5,
Gjb2, Srebf1, Anxa4, Cd68

Down-regulated or lower (271):
Rbm12b1 Cftr C230066G23Rik Rorb Kcnc2 Nr4a1 Plcxd2 Agt Gm6756 B930025B16Rik Birc5 Cd38 Cbr2 Zfy2 Gem Gabrg1 2610021A01Rik Per2 AI314760 Vmn2r1 4633401B06Rik Pcdh19 Zfp281 Thbs4 Zfp985
Fibcd1 Aspn Insyn2b 4930500F04Rik 1700067P10Rik 2310008B10Rik Dusp5 Shisa2 Vmn2r26 Rgs5 GM20021 Nrep BC048546 5033423O07Rik LOC100503146 GM19346 Calcr Hspa1b Mex3d Msantd1 9030419F21Rik Rrm2 AA415038 Nckap5 A330076H08Rik
Cbln3 Trpc6 2610028L16Rik Pbk Rbm12b2 Nr4a3 4930406D14Rik Cyp26b1 4933431M02Rik Clk1 Dusp14 Tob1 Cdkn2aip 9330109K16Rik Snord89 Baz1a Neurod1 Tiparp Pcdhac1 Myef2 Idi1 Hspa1a AI606473 Mreg Fam163a
LOC100505062 Lnpk Sox11 Muc2 Meikin Nyx Zfp458 Gprc5a Fam43a Birc2 Arl4d Exph5 Map1b Hbb-b1 2610202C22Rik Gadd45g Pcdh20 Cldn11 Chrm4 H4c11 Zbed6 Mctp1 Epha6 Fam72a 9530029O12Rik
Prkg1 B230216N24Rik 2410012E07Rik Stab2 Kctd9 Hspb1 Blm Fzd1 Kcnf1 2810049E08Rik Klf2 Vstm2a Tm6sf2 5330431K02Rik GM19576 Olfml3 B830012L14Rik A630081D01Rik Hspa8 Cert1 Zfp758 Dusp1 Hycc1 1700072H12Rik 7030407O06Rik
Fabp7 Cdca7 Defa31 Npas4 Hba-a1 Frem2 Dbpht2 Itga10 Ugt8a Ninl Tent5a Gulp1 4930595D18Rik 9130022E09 Zer1 D16Ertd780e Apold1 Wfdc18 Mcf2 Coq10b Htr1f Or2c1 Zfp790 Ccno H2ac23
2310035P21Rik 1700012A03Rik Gm16489 1500032P08Rik Rbm3 Trhr Mex3b Samd12 LOC101056043 1700110I01Rik Alpk1 Prdm9 Egr4 Mars2 Mroh4 Fos Tafa2 Ryr1 Unc45b Tnfrsf25 Crtam Kcnj2 Rnd3 Vash2 9330118A15Rik
Klk6 Midn Pvalb B230214O09Rik Klk1b7-ps LOC101243624 Gm13889 Adamts1 Arc Ywhaz D10Ertd638e Casp7 Barhl2 C81608 Elfn1 Kprp Ciart Junb Klf4 9530059O14Rik AA409261 4930529C04Rik 4833423F13Rik Cmtm2b Tmod4
Hoga1 Peli1 Csrp2 Sgk2 Fosl2 Gm3556 Shroom4 Synpr Gimap6 Egr1 Glra2 Akr1c14 Slc38a5 Cd24a Necab1 GM19512 Lratd2 Pcdhb16 Bcl6 Has3 C130090I23Rik Adarb2 Rgs2 Dlx6os2 E430010N07Rik
H2bc18 Gabra6 Padi3 Gm19544 A130012E19Rik Gm19313 Sox8 5930409G06Rik AU019157 Acyp2 Btg2 Dusp6 Pld6 Egr2 1700013D24Rik Kti12 Ugt3a2 Tex52 Per1 Tcfl5 Slc22a2 Sap30 Klra5 Sdr39u1 Tsc22d3
Serinc5 T2 Zfp141 Pcdhb17 A530088E08Rik Rsrp1 9530085L11Rik 4930429B21Rik Arl5b Kif18b Chmp1b Csta2 Frmd3 Ccdc117 Zfp948 Dpysl3 Fbxo30 Zfp658 B130021B11Rik Gm17399 A530079E22Rik

Gene list: Mouse striatum 6 months vs 21 months GDS4153 aging:77
Study: GDS4153
